Organism: Homo sapiens
Source: Harmonizome dataset LINCS L1000 CMAP CRISPR Knockout Consensus Signatures
Set type: gene perturbation
Association: gene-gene associations by differential expression of gene A following perturbation of gene B
Measurement: gene expression by L1000 assay

Increased expression (250):
RNF167, KRT1, DEGS1, DSP, NEDD9, SNAP25, PDZK1IP1, CD55, NVL, PRUNE2, AHNAK2, SERPINB6, PIEZO1, DIPK1A, ATP10B, SLC26A3, STUB1, KLK10, EGR3, ASS1, SMTN, SPOCK2, GSTA4, KRT14, KRT16,
NEFM, NDRG1, CARMIL1, MMP12, CCL20, HSD11B2, LORICRIN, CLTB, SLC26A2, CFTR, TUBA4A, DSG1, AOPEP, TM7SF2, BMP2, BPHL, ECI2, CEACAM7, CDH17, RETREG1, SEMA4D, WDR7, FZD5, MYO1D, PCK1,
FGFR1, CLCA1, POF1B, UBE2S, JUNB, NDUFS8, LCN2, PHLDA2, GDE1, NELL2, TCIM, TMEM147, GPA33, ETFB, PI3, PAEP, HOPX, ENO2, STMN2, TACC2, KLK5, KLK11, RNF144A, DSC1, UBB,
TP53I3, NSG1, FABP1, FUT1, ITGA3, HTRA1, CEMIP2, SPP1, CHKB, SULT2B1, EPHB2, NPTX1, UGT2B17, CYP27B1, CHST2, CCL5, LYRM4, CDC20, CDIPT, NT5DC2, MAOA, HMOX1, SFTPB, PYGB, CA12,
MCOLN1, PER1, MVP, SEMA3B, ADAMTS1, PRKCZ, MSRB2, CD177, KIFAP3, MPP1, PTGER3, ATP6V0C, TMEM106C, HPCAL1, SLC12A2, CUTA, CXCL1, CDSN, COA3, CD320, TMPRSS2, HSPA2, RORA, P4HTM, QPCT,
KRT2, ATP6V0D1, LGR4, YIF1A, MAD1L1, BCHE, GLS, HOXB13, ITGAM, GNA11, CEACAM5, ACOT7, TNIP1, MINK1, SNCA, LYPD1, LCP2, EIF4EBP1, SMCO4, CNPY3, CSNK2B, PRF1, DROSHA, SFTPA2, CD3D,
GBA1LP, DRAP1, CWH43, HTRA2, UCHL1, FASTKD1, EHMT2, ITK, PGGHG, FOLH1B, CD8A, AP2S1, AMDHD2, SLC7A1, TECR, MICU2, CALML5, ETHE1, CHST12, ATP8A1, LCE2B, PFKP, CTSV, ARHGEF10, UBR4,
NAV2, HOXB6, PGLS, POLDIP2, UBE2M, ADGRE5, FKBP9, PCGF2, FLOT1, TSPAN15, KLK1, NXPE4, PPME1, RRAGA, DCTN2, GSTT2, MEA1, SPINK5, XIC, SLC38A10, HSD17B8, KIF1B, NARF, CES1, ITPK1,
HAGH, PFKL, SSR1, TIMM9, DEXI, CEP170B, CDK2AP2, EIF2AK2, NPLOC4, GIPC1, PLS3, MARCHF8, SYBU, KLK7, CSRP1, DNAJC12, PIN1, HLA-DQA1, GUK1, CIAO3, CTH, SLIT2, AIM2, MOXD1, PSMB6,
ZG16, DYNC1H1, PMVK, PITRM1, FLNA, CD151, ATOX1, P3H2, NBAS, EMP2, B4GALT3, EFNB2, CLEC16A, CCND3, IFITM1, TSC2, HOOK2, JCHAIN, UNC13B, VPS45, CDX1, NBL1, PCBP4, CDC42BPB, CXCL13

Decreased expression (249):
SSBP2 KRT19 CLU TACSTD2 F3 SCGB1D2 DKK1 SLC2A10 BMP4 S100P TPBG SCGB2A1 SCGB2A2 ADIRF SRC ANXA1 METRN FGFR3 GABRP COPS7A SELENOP SERPINA3 CFD RHOBTB3 PROM1
CYP4B1 G0S2 VTCN1 PSCA LTF PBX1 FHL1 LMO2 GATM TFPI HHEX KRT13 EFHD1 ANXA10 CFH CSTA KRT5 PDE8B SERPINA1 MYBPC1 NTRK2 GLUL ALB SPRR3 LYZ
MB PPP1R3C RGS13 ATP1A2 SERPINA5 CRISP3 CHST15 APOH AHSG HNMT ZHX2 RTN2 ANXA5 KRT23 ACTA1 CD302 TNFAIP6 IGF2BP3 APOD FABP4 ARHGDIB FN1 APOA2 APOB RASSF2
ORM1 IRAG2 NDRG2 SOX11 OLFM1 FABP7 SERPINF1 SOX9 KCNJ16 HSD17B2 ERAP1 DDX21 MAP7 GSTA1 AGT MSMB ANXA2 SLC15A2 IFIT1 MT1E CRABP1 ZNF652 CPA3 POLR2D FMO3
TTR BLNK PLEKHF2 DPYSL2 PODXL MYL2 PDP1 MNAT1 MYL1 NPY1R KRAS TM4SF1 HERPUD1 CASP2 GPM6B ENPP1 FGG F5 PLEKHA5 PDIA3 AQP1 FRZB GNAS KLHL41 RPA3
TRIM22 SLC38A1 EHD4 BTBD1 BTF3P11 TMEM243 SERPINA6 GUSBP3 IRX5 F13A1 LY6E TMEM47 PDE4DIP HK2 AFG2B ZNF264 DCN VPS35 HS3ST1 BIK ADH1B GLUD1 LDB3 HSPA1A MN1
PDZK1 MT1F MS4A1 MS4A3 TFPI2 AKR1C3 TNNT1 SLC16A4 RRAGD SCRG1 OXA1L MARCKSL1 FAM107A AKAP7 GNG11 POSTN PRKD3 MYOT TNFSF10 CXCL12 AHR ADD3 SOX2 APOA1 SERPINB2
APOC3 MCUB CD36 MYO1C TCF4 TTN CP GOLGA8A SPARC PITX1 STX7 TCN1 PHACTR2 PHLDA1 DOK5 SERPIND1 PCLAF SLC24A3 IRAK3 P2RX5 RDX RBBP8 PAX5 NME5 CA3
IFI16 LPAR1 EHHADH RAB11A BEX1 LOX YTHDF1 CNTN1 TMBIM4 VAMP1 GLUD2 CYFIP1 SPINK2 SSPN CPNE1 H2BC5 LRRC17 ALPL HIP1 SLC35E3 MYOZ2 PHC1 DLK1 MUC5AC CNN3
DUSP3 PEG3 PDLIM3 TPM3 GALNT7 CCDC91 HOMER1 RRS1 MAPK6 DSE CSRP3 ITIH2 VCAN SLC22A4 BBX OSR2 CILP IFI27 NPL LMNB1 C3 SPATS2L CPVL CYB5R2

Set: DENND1B
Link: https://ncbi.nlm.nih.gov/gene/163486
